Silenced gene: CCDC137
Species: Homo sapiens
Database: CM4AI KOLF21J CRISPRi Gene Perturbation Atlas, Harmonizome

Up-regulated genes (291):
ABCC11, ABCE1, ACP3, ACSL5, ADGRG1, ADRA1A, AK8, ALDH1L1, ALDH3B1, ALDOB, ALLC, ANKK1, ANKRD27, ANKRD33, ANKRD61, ANO3, AOC3, APLN, ARHGAP15, ARHGDIG, ARHGEF16, ARID4A, ARL8A, ARMCX6, ART3,
ART4, ASB14, ASCL1, AVIL, B3GALT4, B3GNT8, BABAM1, BHLHA15, BLOC1S3, BMP4, BOLL, BORCS8, BRICD5, BTF3, BTG4, C11orf52, C1orf35, C1orf87, C5orf58, CA6, CA8, CADPS, CAPN14, CATIP, CAVIN3,
CBARP, CBS, CCDC63, CCNA2, CDCA4, CERCAM, CFAP141, CFAP45, CFAP70, CHRNA6, CHRNB2, CIST1, CLEC19A, COL15A1, CORO1A, CREB3L3, CRYBB1, DHFR2, DMTN, DNAAF19, DNAAF3, DOC2B, DOK2, DRAM1, DRICH1,
DRP2, DUSP2, ECRG4, EFNA2, EIF3K, EIF4G2, EPHX4, ERFL, ERN2, ETV2, FAM153A, FAM86B2, FBXL18, FCGBP, FGF23, FIGNL1, FKBP2, FKBP4, FRMPD2, GATA3, GATA5, GBX2, GDF5, GEM, GLDN,
GLTPD2, GMEB1, GNRH1, GNRHR, GOLGA6D, GPR26, GRK7, GSDMA, GUCY2F, GYS2, H2BC13, H3C13, H4C13, HLA-DPA1, HLF, HOGA1, HSF2, HSPB6, HYAL3, IGFL4, IL11RA, IMPG1, ISM1, ITIH6, JSRP1,
KLB, KLHL31, KPNA7, LAMA3, LCN12, LCP2, LILRA4, LIPG, LOXHD1, LYLDT1, MANSC4, MAPKAPK5, MATCAP2, MATK, MEX3D, MFSD12, MGST1, MIB2, MILR1, MOB3C, MORN3, MORN5, MOSMO, MOV10L1, MPPED1,
MRPL32, MTTP, MXRA5, MYZAP, NAALADL1, NDP, NDST4, NIPSNAP3B, NKPD1, NKX6-2, NRROS, NUDT22, NYX, OAF, OAZ1, OAZ3, OGFOD2, OPN1SW, OR14A16, OR1A1, OR2B6, OR4D1, OTOG, P2RX1, P2RY8,
PABPC4L, PCDH9, PCDHB13, PCDHGA10, PDE1C, PEX12, PGD, PHOSPHO1, PIRT, PLAC1, PLN, PNLIPRP1, POLR1E, POMC, PRAM1, PRB3, PRPF3, PRR18, PRRG2, PTK6, PTPRN, PUF60, PXYLP1, QRFPR, RAD21L1,
RASA4B, RASD1, RBM4B, RCOR3, REN, RFK, RHPN1, RPLP0, RSPH3, RSPH4A, SACK1A, SAFB, SCNN1D, SCNN1G, SDR42E2, SLC18A1, SLC22A11, SLC25A45, SLC25A52, SLC34A2, SLC49A3, SLC51B, SLC9A2, SLITRK6, SMIM36,
SMTNL2, SNAI2, SPATA9, SPI1, SPINK1, SPMAP2L, SPRED3, SRP72, SS18L2, SSC5D, SSMEM1, STX11, SUMF2, SVEP1, SVOP, SWSAP1, SYT5, TBC1D21, TBC1D28, TCEA3, TDRD6, TEX261, TFEC, TFPI2, TGM1,
THAP4, THEM6, TICAM1, TKT, TM4SF20, TMC3, TMEM176A, TMEM225B, TMEM238L, TMPRSS15, TNK1, TNMD, TRHR, TRIM17, TRIM31, TRIR, TRPM1, TSGA10IP, TSHR, TTC29, TTYH3, TXLNB, TYMS, UBE2N, UBXN11,
UPK3A, UPP2, VCP, VSTM2A, VWCE, ZAR1L, ZC3H3, ZFAND2B, ZFP82, ZMYND15, ZNF223, ZNF41, ZNF541, ZNF624, ZNF804A, ZUP1
